Gene set: CPC011 A549 6H-nornicotine-10.0
Species: Homo sapiens
Database: Enrichr library LINCS L1000 Chem Pert
Set type: genes differentially expressed after treatment with a drug or compound
Resource: https://clue.io/

Up-regulated or higher (59):
ACBD3, ADCY9, AGPAT1, ALDH9A1, ANK1, AP1M2, ATP1B1, ATXN2L, BIRC3, BNIP3, CASKIN2, CASP1, CDKL3, CLEC1B, CMAS, COPS7B, COPS8, CTH, CUL9, CXCR5, CYCS, DTX2, EDA2R, ELOVL6, HFE,
HMOX1, ID4, IDS, IFT74, IL16, IL17RC, ITSN1, KLK13, KPNB1, KRT6A, LHX1, LMO4, MOCS2, MYCBP2, NFATC4, NR0B1, NR0B2, NR4A3, OGT, PDIA5, PGGT1B, PKLR, PPP1R14B, RREB1, SLC1A4,
SLC27A3, SLC35A3, SYTL2, TADA3, TARBP1, TCFL5, TCOF1, TRPM3, ZNF365

Down-regulated or lower (38):
- HTATSF1 (HIV-1 Tat specific factor 1)
- SCP2 (sterol carrier protein 2)
- ATG12 (autophagy related 12)
- CPS1-IT1 (CPS1 intronic transcript 1)
- NET1 (neuroepithelial cell transforming 1)
- CCDC81 (coiled-coil domain containing 81)
- SPEN (spen family transcriptional repressor)
- CPS1 (carbamoyl-phosphate synthase 1)
- BABAM2 (BRISC and BRCA1 A complex member 2)
- BLOC1S1 (biogenesis of lysosomal organelles complex 1 subunit 1)
- BMP15 (bone morphogenetic protein 15)
- CUL4A (cullin 4A)
- CHERP (calcium homeostasis endoplasmic reticulum protein)
- ATXN7L1 (ataxin 7 like 1)
- HESX1 (HESX homeobox 1)
- HNRNPH2 (heterogeneous nuclear ribonucleoprotein H2)
- GYG2 (glycogenin 2)
- ARTN (artemin)
- ANGPT2 (angiopoietin 2)
- PSMA7 (proteasome 20S subunit alpha 7)
- APEH (acylaminoacyl-peptide hydrolase)
- GCAT (glycine C-acetyltransferase)
- CALM1 (calmodulin 1)
- ALDH6A1 (aldehyde dehydrogenase 6 family member A1)
- CIB2 (calcium and integrin binding family member 2)
- C6orf62 (chromosome 6 open reading frame 62)
- ACO2 (aconitase 2)
- CDK10 (cyclin dependent kinase 10)
- DUSP4 (dual specificity phosphatase 4)
- CXCR1 (C-X-C motif chemokine receptor 1)
- ARHGEF7 (Rho guanine nucleotide exchange factor 7)
- CSNK2A1 (casein kinase 2 alpha 1)
- CCR3 (C-C motif chemokine receptor 3)
- GAP43 (growth associated protein 43)
- AMPD1 (adenosine monophosphate deaminase 1)
- ERG (ETS transcription factor ERG)
- PPIL2 (peptidylprolyl isomerase like 2)
- BECN1 (beclin 1)
